Organism: Homo sapiens
Source: Enrichr library LINCS L1000 Chem Pert
Set type: genes differentially expressed after treatment with a drug or compound
Resource: https://clue.io/

Up-regulated or higher (45):
CLU, HUNK, NPAS1, CTAG2, NR0B2, ATXN2L, LETM1, CDC14A, P2RY14, MIA2, BNIP3, TLE6, ADCY9, RASGRF1, LOXL2, ADAMTS7, NEU2, PRNP, POLR2B, OR1D2, RBCK1, ITCH, BAG3, LAMP2, P2RY2,
ID4, HAVCR1, PPIA, IDH3A, KRT31, CNKSR1, COPS7B, TADA3, COL4A3, IL17RC, DDX31, NR0B1, CEP68, DECR2, DTNA, NSUN6, ELOVL6, ACTL7A, LONP2, ENSA

Down-regulated or lower (30):
ARIH2, BTBD7, CAPRIN2, CASKIN2, CCR9, CD40, CENPC, CIB2, CLDN7, CPNE6, CRB1, CREBBP, CROCC, CYP1A1, DEPDC5, DLG3, EDA, ELF5, EML3, GNL3LP1, GNPDA1, HCG4, INPP1, MMP1, NOP14-AS1,
NPC1, PAK6, RPP38, SH3BP5, TMEM258

Gene list: CPC006 SW948 6H-calpeptin-10.0
